# ZFX KO MOUSE GSE7069 CREEDSID GENE 178

Organism: Mus musculus
Source: Enrichr library TF Perturbations Followed by Expression
Set type: genes differentially expressed after knockdown, knockout, mutation or overexpression of the named gene
Resource: http://www.ncbi.nlm.nih.gov/geo/

Up-regulated or higher (206):
Casp2, Itm2b, Rpl34, Hhex, Cdc42ep3, Ikzf2, Capza2, Nfkbia, Calcrl, Pabpc1, Rgs18, Myadm, Cggbp1, Gltp, Dapp1, Uba52, Flt3, Rps25, Ier3, Rgs2, Tuba1b, Igfbp4, Cd53, Adgrg3, Fnbp1l,
Appl2, TSPY26P, Foxp1, Rpl10a, Ptprc, Tmem71, Ccng2, Cd34, Rps2, Rap1b, Plac8, Lst1, Ifitm1, Rpl3, Hp1bp3, Hadh, Pim1, Cldn12, Rpl28, Slc22a3, Ccnl1, Basp1, Tnfaip8, Rps11, Macroh2a1,
Rpl14, Gdpd3, Zfand6, Mef2c, Smad1, Arid1b, Eef1a1, Pik3cg, Taf13, Rpl8, Emb, Paip2, Zbtb18, Cd52, Kctd12, Cbfb, Eef1b2, Pbk, Cytip, Tyrobp, Tuba1a, Sptan1, St8sia4, Ffar2, Rps27a,
Clk1, Glipr1, Abhd4, Procr, Lmo2, Angpt1, Glul, Skap2, Hlf, Tsc22d1, Cmas, Dusp1, Sh3bgrl3, Rpl41, Fos, Tmem176b, Rpl27a, Selenop, Rpl26, Meis1, Oaz1, Polr1h, Arpc2, Stmn1, Rnase4,
Lxn, Dntt, Rpl38, Smad4, Atp8b4, Marcks, Cdk6, Rps29, Fau, Runx2, Iglc2, Eeig2, Rfx5, Tmsb4x, Sell, Laptm4b, Rpl4, Fbp1, Cpa3, Dnmt3b, Rbm39, Tes, Hnrnpa0, Rpl23, Cmtm7,
Rps17, Rpl23a, Ptpre, Cd48, Gpr171, Tmem50a, Rpl35, Rps28, Fam107b, Cdca7l, Bloc1s2, Dock11, Adgrl4, Jarid2, Jchain, Mpo, Rpl18a, Sun2, Celf2, Plcg2, Hmga2, Limd2, Retreg1, Pf4, Gmfg,
Cox7a2l, Hmgn3, Rpl15, Dpysl2, Elf1, Fxyd5, Cited2, Rpl10, Rgs1, Rab38, Myl12b, Ctss, Gnb4, Rps23, Itih5, Gimap8, Map3k5, Anxa1, Rps26, Rpl35a, Epc2, F2r, B2m, Sox4, Arhgdib,
Mcl1, Bex1, Ptprcap, Rps15, Rpl13, Grn, Shisa5, Rplp1, Rps14, Rpl9, Mylip, Vezf1, Rfx7, Gas2l3, Cep19, Tspan4, Sirt3, Rpl21, Pbx1, Psenen, Nkg7, Eif3f, Rpl6, Vim, Lamtor3,
Ctsg, Frmd4a, Ppia, Uqcc3, Alox5ap, Smim14

Down-regulated or lower (309):
Atp5mc3, Sumo1, Snrpa1, Atp5f1b, Slc38a5, Mier3, Nudcd2, Mki67, Timm23, Dkc1, Mns1, Cct2, Abcb4, Rabggtb, Mrps28, Hspa1b, Rpn1, Pno1, Phf5a, Atp5if1, Ndufa8, Cycs, Uqcrfs1, Noct, Pgrmc1,
U2af1, Dpy30, Pcna, Pus7, Prdx2, MT2A, Hnrnpll, Atad3a, Psmb5, Mrpl22, Sgpp1, Eif3d, Rnf187, Naf1, Dap3, Romo1, Txnl1, Gata1, Ndufa12, Pmpcb, Eif2s2, Htra2, Hspd1, Gtf2a2, Mrpl41,
Larp1, Nrbf2, Rrm2, Psme2, Ndufb10, Lbr, Fbl, Klf1, Hspe1, Pcbp2, Polr2k, Psmb4, Amd1, Snhg3, Ldha, Mrpl16, Grpel1, Mogs, Lig1, Psmb3, Atp5pd, Tmem41a, Rnaseh2c, Impdh2, P4hb,
NR1I4, Aldh1a1, Dpy19l1, Myh10, Mars1, Cox6c, Hmbs, Atf1, Magoh, Pdcd6, Ube2e1, C1qbp, Cdc6, Aifm1, Cct8, Dis3, Hars1, Ccnb1ip1, Prpsap1, Rexo2, Slc25a5, Slirp, Cct5, Cd81, Micos10,
Nanp, Odc1, Cox17, Rangrf, Haus1, Mrpl12, Ifngr1, Ndfip1, Snrpd2, Tfr2, Tfdp1, Rhag, Srm, Hsph1, Btaf1, Nptn, Tmem14c, Ndufb6, Phb2, Mat2a, Gars1, Slc40a1, Creg1, Mad2l1, Atp5f1a,
Psmd12, Marchf5, Psma5, Bcap31, Tomm20, Flvcr1, Ppa1, Rhd, Vdac2, Fth1, Lgals9, Mdh2, Pnp, Phf10, Mthfd1, Vamp5, Oat, Pitrm1, Suclg1, Psmd6, Slc16a1, Uqcr11, Exosc8, Syce2, Ranbp1,
Psmb9, Cct7, Taldo1, Ctbp1, Snu13, Snx17, Glrx5, Ddx39a, Cyc1, Slc25a3, Smim13, Eif3g, Aqp1, Cfdp1, Rtca, Cct6a, Ppid, Slc71a2, Gmnn, Canx, Tipin, Nifk, Snrpf, Fen1, Gbp7,
Prpf19, Eef1e1, Timm10, Clptm1l, Ctps1, Hemgn, Rpl22l1, Ahcy, Klhl12, Gnl3, Ndufs6, Grsf1, Psmc2, Rdx, Cul4a, Nr1i3, Polr1d, Ddx1, Nhp2, Ubac1, Hdgf, Aco1, Urod, Hspa8, Alad,
Rp9, Asns, Cox5a, Ahsp, Hat1, Pdcd5, Prdx3, Fdx1, Tal1, Ell2, Tcp1, Vdac1, Svbp, Ciao2a, Kpna2, Eci2, Glo1, Sod1, Rbbp7, Uqcrc2, Nedd4, Hycc1, Pom121, Isg20, Metap2,
Hsp90aa1, Nop10, Rps27l, Cd24a, Ndufv2, Dazap1, Ppp2r1b, Spcs3, Mcm6, Nfe2l2, Blvrb, Hspa9, Atp13a3, Serf2, Rpia, Zranb2, Pfdn6, Sod2, Ap3s1, Sem1, Srsf3, Wdr3, Ndufc2, Ruvbl1, Mettl9,
Dstn, Orc5, Dut, GVINP1, Hnrnpu, Ccne1, Psmd14, Psma2, Nsun2, Mrps24, Gbp2, Gstp1, Ppm1g, Oxct1, Bccip, Gpx4, Ybx1, Tmem147, Psmc6, Rbmxl1, Cacybp, Lyar, Ifih1, Vcp, Rars1,
Uba2, Bcap29, Gstm5, Emg1, Plscr1, Ei24, Tnfaip2, Flnb, Casp3, Minpp1, Acsl5, Gtf2h1, Erh, Hmgb3, Usp39, Nae1, Mrpl18, Gclm, Timm13, Tkt, Vkorc1l1, Vdac3, Slc7a5, Ermap, Cs,
Cstb, Eef1d, Bag1, Pacsin2, Gfi1b, Npm1, Tex30, Rrs1, Picalm

Study: GSE7069
